Set: BRD-A11702965_230752_HEPG2_6.0_h_10.0_um
Species: Homo sapiens
Database: Harmonizome dataset LINCS L1000 CMAP Signatures of Differentially Expressed Genes for Small Molecules
Set type: small molecule perturbation
Association: gene-small molecule associations by differential expression of gene following small molecule perturbation
Measurement: gene expression by L1000 assay

Increased expression (82):
1060P11.3 ACTR2 AEBP1 ALOX5 ALOX5AP ASNS BBLN CCND2 CD47 CEACAM1 CFH CHI3L1 CKB COG5 COL11A1 COL1A2 COL3A1 COL4A5 COL5A2 CP CTBS CTSV CTSZ CXCL12 DCT
DHCR24 DKK3 EFEMP1 EID1 FXYD3 GALNT12 GNG12 GPM6A GSTA4 HLTF HOMER2 IFITM1 ITGA4 ITM2A KCNMA1 KRT4 MAB21L2 MAF MAGEA12 MAGEA3 MAGEA6 ME1 MRC2 MXRA5 NREP
PAPSS1 PDCD4 PFKM PLAGL1 PLAT PRAME PRTN3 RARRES1 RBP1 RCAN1 RFX5 RUBCNL S100A14 S100A7 S100A8 S100A9 SCARB2 SCD SERPINE2 SGPP1 SPARC SRPX STAT1 TCF4 THBS2
THY1 TMEM14A TMEM45A TNFSF10 TSPAN8 UCHL1 VIM

Decreased expression (124):
- NUP50 (nucleoporin 50)
- TSKU (tsukushi, small leucine rich proteoglycan)
- BAG5 (BAG cochaperone 5)
- GABPB1 (GA binding protein transcription factor subunit beta 1)
- CEBPZ (CCAAT enhancer binding protein zeta)
- GOSR1 (golgi SNAP receptor complex member 1)
- RBM15 (RNA binding motif protein 15)
- RBM34 (RNA binding motif protein 34)
- NXT1 (nuclear transport factor 2 like export factor 1)
- DDX28 (DEAD-box helicase 28)
- ID2 (inhibitor of DNA binding 2)
- ID1 (inhibitor of DNA binding 1)
- NET1 (neuroepithelial cell transforming 1)
- RRS1 (regulator of ribosome synthesis 1)
- HES1 (hes family bHLH transcription factor 1)
- RPP38 (ribonuclease P/MRP subunit p38)
- SDC4 (syndecan 4)
- DUSP6 (dual specificity phosphatase 6)
- RRP8 (ribosomal RNA processing 8)
- WEE1 (WEE1 G2 checkpoint kinase)
- BYSL (bystin like)
- MRM3 (mitochondrial rRNA methyltransferase 3)
- GEMIN4 (gem nuclear organelle associated protein 4)
- GTSE1 (G2 and S-phase expressed 1)
- HSPA8 (heat shock protein family A (Hsp70) member 8)
- ZCCHC2 (zinc finger CCHC-type containing 2)
- KRT18 (keratin 18)
- TOB2 (transducer of ERBB2, 2)
- HOPX (HOP homeobox)
- MAFF (MAF bZIP transcription factor F)
- COASY (Coenzyme A synthase)
- FEM1B (fem-1 homolog B)
- TBX3 (T-box transcription factor 3)
- CENPA (centromere protein A)
- BRPF1 (bromodomain and PHD finger containing 1)
- MYBL1 (MYB proto-oncogene like 1)
- SOX9 (SRY-box transcription factor 9)
- BTG1 (BTG anti-proliferation factor 1)
- SYNJ2 (synaptojanin 2)
- FOSL1 (FOS like 1, AP-1 transcription factor subunit)
- NGDN (neuroguidin)
- CCNF (cyclin F)
- TBP (TATA-box binding protein)
- HOMER1 (homer scaffold protein 1)
- TTF1 (transcription termination factor 1)
- CITED2 (Cbp/p300 interacting transactivator with ED-rich tail 2)
- HSPH1 (heat shock protein family H (Hsp110) member 1)
- PLK2 (polo like kinase 2)
- TIMM9 (translocase of inner mitochondrial membrane 9)
- EGFR (epidermal growth factor receptor)
- SETD5 (SET domain containing 5)
- NRIP1 (nuclear receptor interacting protein 1)
- IER3 (immediate early response 3)
- TAF5 (TATA-box binding protein associated factor 5)
- MAD2L1BP (MAD2L1 binding protein)
- IGF1R (insulin like growth factor 1 receptor)
- OSER1 (oxidative stress responsive serine rich 1)
- SOX4 (SRY-box transcription factor 4)
- ENC1 (ectodermal-neural cortex 1)
- ADNP (activity dependent neuroprotector homeobox)
- SLC30A1 (solute carrier family 30 member 1)
- POLR1C (RNA polymerase I and III subunit C)
- ACBD3 (acyl-CoA binding domain containing 3)
- AVPI1 (arginine vasopressin induced 1)
- DDIT3 (DNA damage inducible transcript 3)
- PPM1D (protein phosphatase, Mg2+/Mn2+ dependent 1D)
- ZFP36L2 (ZFP36 like 2 zinc finger CCCH-type)
- SUV39H1 (SUV39H1 histone lysine methyltransferase)
- DNAJB1 (DnaJ heat shock protein family (Hsp40) member B1)
- FASTKD5 (FASTK mitochondrial RNA regulator 5)
- YTHDF1 (YTH N6-methyladenosine RNA binding protein F1)
- PLK1 (polo like kinase 1)
- PALB2 (partner and localizer of BRCA2)
- CDKN1A (cyclin dependent kinase inhibitor 1A)
- THUMPD1 (THUMP domain 1 NAT10 acetyltransferase adaptor)
- BFAR (bifunctional apoptosis regulator)
- USP1 (ubiquitin specific peptidase 1)
- GSPT2 (G1 to S phase transition 2)
- MYC (MYC proto-oncogene, bHLH transcription factor)
- HOXA5 (homeobox A5)
- KEAP1 (kelch like ECH associated protein 1)
- HSPA1A (heat shock protein family A (Hsp70) member 1A)
- TLE1 (TLE family member 1, transcriptional corepressor)
- PRPF4 (pre-mRNA splicing tri-snRNP complex factor PRPF4)
- SFN (stratifin)
- MTF2 (metal response element binding transcription factor 2)
- CEBPB (CCAAT enhancer binding protein beta)
- CDR2 (cerebellar degeneration related protein 2)
- SMAD1 (SMAD family member 1)
- IER5 (immediate early response 5)
- FOXO1 (forkhead box O1)
- KAT6A (lysine acetyltransferase 6A)
- DUSP7 (dual specificity phosphatase 7)
- CEBPA (CCAAT enhancer binding protein alpha)
- TNPO1 (transportin 1)
- IER2 (immediate early response 2)
- CDKN1B (cyclin dependent kinase inhibitor 1B)
- SERPINB5 (serpin family B member 5)
- NAV2 (neuron navigator 2)
- TWNK (twinkle mtDNA helicase)
- CDCA4 (cell division cycle associated 4)
- TXLNA (taxilin alpha)
- XBP1 (X-box binding protein 1)
- TMEM11 (transmembrane protein 11)
- RHOBTB3 (Rho related BTB domain containing 3)
- DDIT4 (DNA damage inducible transcript 4)
- S100P (S100 calcium binding protein P)
- ELOVL2 (ELOVL fatty acid elongase 2)
- SEC24B (SEC24 homolog B, COPII component)
- SPINK1 (serine peptidase inhibitor Kazal type 1)
- JMJD6 (jumonji domain containing 6, arginine demethylase and lysine hydroxylase)
- AURKA (aurora kinase A)
- CDK7 (cyclin dependent kinase 7)
- BMP2 (bone morphogenetic protein 2)
- SMAD3 (SMAD family member 3)
- PRMT2IP (PRMT2 interacting protein)
- ASXL2 (ASXL transcriptional regulator 2)
- DBF4 (DBF4-CDC7 kinase regulatory subunit)
- MARCKS (myristoylated alanine rich protein kinase C substrate)
- NFKBIA (NFKB inhibitor alpha)
- CDC25A (cell division cycle 25A)
- ISG20L2 (interferon stimulated exonuclease gene 20 like 2)
- CSRP1 (cysteine and glycine rich protein 1)
- KIF18A (kinesin family member 18A)
